Organism: Homo sapiens
Source: Harmonizome dataset CMAP Signatures of Differentially Expressed Genes for Small Molecules
Set type: small molecule perturbation
Association: gene-small molecule associations by differential expression of gene following small molecule perturbation
Measurement: gene expression by microarray

Increased expression (98):
- ABHD6 (abhydrolase domain containing 6, acylglycerol lipase)
- ACSBG2 (acyl-CoA synthetase bubblegum family member 2)
- AGXT (alanine--glyoxylate aminotransferase)
- APOA4 (apolipoprotein A4)
- APOL3 (apolipoprotein L3)
- CAV2 (caveolin 2)
- CCRL2 (C-C motif chemokine receptor like 2)
- CD3D (CD3 delta subunit of T-cell receptor complex)
- CD52 (CD52 molecule)
- CD70 (CD70 molecule)
- CDK20 (cyclin dependent kinase 20)
- CDK5R1 (cyclin dependent kinase 5 regulatory subunit 1)
- CFHR4 (complement factor H related 4)
- CLDN17 (claudin 17)
- COL6A1 (collagen type VI alpha 1 chain)
- COL9A1 (collagen type IX alpha 1 chain)
- COQ7 (coenzyme Q7, hydroxylase)
- CSRP2 (cysteine and glycine rich protein 2)
- CXXC4 (CXXC finger protein 4)
- CYP2A6 (cytochrome P450 family 2 subfamily A member 6)
- DGCR8 (DGCR8 microprocessor complex subunit)
- DTX2P1-UPK3BP1-PMS2P11 (DTX2P1-UPK3BP1-PMS2P11 readthrough, transcribed pseudogene)
- EDNRB (endothelin receptor type B)
- EGR1 (early growth response 1)
- ELL2 (elongation factor for RNA polymerase II 2)
- ELOA2 (elongin A2)
- EML2 (EMAP like 2)
- EMX1 (empty spiracles homeobox 1)
- EPYC (epiphycan)
- EYA3 (EYA transcriptional coactivator and phosphatase 3)
- FBP1 (fructose-bisphosphatase 1)
- FGF4 (fibroblast growth factor 4)
- FOXN3 (forkhead box N3)
- FRMD4B (FERM domain containing 4B)
- GAD2 (glutamate decarboxylase 2)
- GIP (gastric inhibitory polypeptide)
- GNAS (GNAS complex locus)
- GRIP2 (glutamate receptor interacting protein 2)
- HEYL (hes related family bHLH transcription factor with YRPW motif like)
- HOXA10 (homeobox A10)
- IL12B (interleukin 12B)
- IL18RAP (interleukin 18 receptor accessory protein)
- IL4R (interleukin 4 receptor)
- IL5RA (interleukin 5 receptor subunit alpha)
- INO80D (INO80 complex subunit D)
- JPT2 (Jupiter microtubule associated homolog 2)
- KCNAB1 (potassium voltage-gated channel subfamily A regulatory beta subunit 1)
- KMT5A (lysine methyltransferase 5A)
- LAMA2 (laminin subunit alpha 2)
- LINC00597 (long independently transcribed non-coding RNA 597)
- LNPEP (leucyl and cystinyl aminopeptidase)
- LOXL3 (lysyl oxidase like 3)
- LTB (lymphotoxin beta)
- MAP3K6 (mitogen-activated protein kinase kinase kinase 6)
- MARK4 (microtubule affinity regulating kinase 4)
- MIA (MIA SH3 domain containing)
- MLLT10 (MLLT10 histone lysine methyltransferase DOT1L cofactor)
- MTMR3 (myotubularin related protein 3)
- NAB1 (NGFI-A binding protein 1)
- NNAT (neuronatin)
- PCSK6 (proprotein convertase subtilisin/kexin type 6)
- PDE12 (phosphodiesterase 12)
- PEG3 (paternally expressed 3)
- PICALM (phosphatidylinositol binding clathrin assembly protein)
- PLA2G6 (phospholipase A2 group VI)
- PLCH1 (phospholipase C eta 1)
- PLXDC1 (plexin domain containing 1)
- PMFBP1 (polyamine modulated factor 1 binding protein 1)
- PVR (PVR cell adhesion molecule)
- RNF40 (ring finger protein 40)
- RPH3A (rabphilin 3A)
- RYK (receptor like tyrosine kinase)
- S100A13 (S100 calcium binding protein A13)
- SEMA4G (semaphorin 4G)
- SFTPB (surfactant protein B)
- SLC12A3 (solute carrier family 12 member 3)
- SLC5A5 (solute carrier family 5 member 5)
- SLC7A1 (solute carrier family 7 member 1)
- SNTA1 (syntrophin alpha 1)
- SPACA9 (sperm acrosome associated 9)
- SPHK2 (sphingosine kinase 2)
- SRD5A2 (steroid 5 alpha-reductase 2)
- SSH3 (slingshot protein phosphatase 3)
- STEAP4 (STEAP4 metalloreductase)
- STYK1 (STY kinase 1)
- TADA2A (transcriptional adaptor 2A)
- TAT (tyrosine aminotransferase)
- TCTA (T cell leukemia translocation altered)
- TEF (TEF transcription factor, PAR bZIP family member)
- TEK (TEK receptor tyrosine kinase)
- TJAP1 (tight junction associated protein 1)
- TMEM40 (transmembrane protein 40)
- TPMT (thiopurine S-methyltransferase)
- UBXN1 (UBX domain protein 1)
- ZNF510 (zinc finger protein 510)
- ZNF783 (zinc finger protein 783)
- ZNF814 (zinc finger protein 814)
- ZNF93 (zinc finger protein 93)

Decreased expression (95):
AAAS, AACS, ABHD4, ACP3, ACSL4, ACTR3B, ANKRD36, AP5S1, APH1B, ARHGAP12, ASAP1-IT1, ATAD5, ATP8B2, B4GALT2, BATF, BCL7C, BIK, BOLA1, C11orf68, C2CD2, C3, CALCOCO1, CASP7, CEP70, CHKB,
COPS7B, CPTP, CRADD, CSF1R, DAAM1, EDAR, ERMAP, ETAA1, F3, FAM53B, FKBPL, GAB2, GPR22, H2BC6, H4C11, HYAL3, IL2RG, IMPDH1, IREB2, ITPKB, KCNK5, KDELR1, KIF3B, MAGEB2, MANEA,
MECR, METTL16, MICA, MPDU1, MRPL52, MYL5, NCS1, NIPAL2, NOD1, NTSR1, PARG, PBX3, POMT1, PPDPF, PTCD1, PTPN9, RAD9A, RFXAP, RINT1, RP2, SCRIB, SELENOW, SLC17A5, SLC27A5, SMG1,
SMR3A, SPATA7, SRD5A3, SRGAP2, SYNJ2BP, TASP1, TGFBRAP1, TIMM50, TMEM254, TRAPPC13, TTC33, UBXN8, XAB2, XYLT1, YPEL5, ZBTB44, ZNF37BP, ZNF529, ZNF552, ZNF654

Gene list: dantrolene-2369
